Organism: Homo sapiens
Source: Harmonizome dataset LINCS L1000 CMAP CRISPR Knockout Consensus Signatures
Set type: gene perturbation
Association: gene-gene associations by differential expression of gene A following perturbation of gene B
Measurement: gene expression by L1000 assay

Increased expression (249):
APOD, LSM5, NUPR1, HERPUD1, GPNMB, CCL19, CASP2, IFI6, IFI27, ARHGAP29, MICAL2, TPD52, TIMP3, RTN2, CXCL13, NUDT9, BIK, EXOSC4, XIC, AMIGO2, CREB3L2, JAG1, SCGB1D2, CHKB, EPHX1,
MMP9, SUPV3L1, CCNG2, TCTA, PDGFC, TUFT1, CADM1, FABP4, CD36, AZGP1, MT1E, NDRG1, H1-2, GUSBP3, DSP, PLAAT3, MS4A1, AKR1C1, AKAP9, TYMP, TAGLN, KRT14, LGALS2, EFHD1, RNASE1,
CXCL9, COMP, P4HTM, SCGB2A2, ELN, TIMP1, AKR1C2, PLA1A, VTCN1, KRT18, SNAI2, ISG15, CCL5, SCPEP1, CYB5R1, CXCR4, CRIP1, IER5, CLEC3B, MT1X, H2BC5, NUAK1, DEPP1, PRKAR2B, TUBB2A,
CYP27B1, ADM, ASPN, SERPINB2, IPO13, PLSCR3, LOXL1, HOMER3, CYP1B1, NOTCH2NLA, HSPA6, CNN3, ASPH, ADAM9, CLU, CELSR1, PEG10, PXDC1, LGALS1, HMOX1, STK39, SLC20A1, FN1, TBC1D9, TMEM131L,
CISH, TIMM22, SDC4, GPR137B, MT1G, TPSAB1, STC2, OSBPL2, CXCL14, SEMA3C, DNAJB2, RRAGD, PHLDA2, AP3S1, ZNF652, LRRC17, TM7SF2, DAB2, TCF4, KRT23, CHIC2, CXCL10, SLC31A2, DDIT4, PERP,
CPA3, GADD45A, SPOCK1, CPB1, BTG1, RASGRP3, PTK2, MAP7, CYP4B1, PLXNB2, IGF2BP3, MZT2A, LGALS3, MAFB, MMP11, PLIN2, SHC1, NIT1, AREG, SQSTM1, SIRPA, DKK1, INHBA, ACVR1, NOTCH2,
SLC2A6, NPC2, ABHD4, MFAP5, ENAH, MX1, SGK1, SPRED2, EIF2S3, HDAC9, TGFB1, MYO1D, DDAH1, ZBTB16, IRAG2, THBS2, CMAHP, PRSS8, DEGS1, PLIN1, IDO1, DAAM2, RRAGA, ADIPOQ, RAPGEF5,
PDP1, PIP, TOX3, ACSL3, CCL21, CILP, LRRC15, BASP1, NUTF2, ACSL1, CCNA2, KRT17, HSPA1A, NR3C1, DENND1B, PDGFD, RIN2, ST3GAL5, MIR22HG, CLIC3, BLNK, FSCN1, NIBAN1, CD84, EXPH5,
THBS1, CDKN1A, PMP22, ZNF512B, RAP1GAP2, UGDH, COL5A2, AKAP8L, PAPSS2, WASL, CD37, CPA4, NPEPL1, NFATC3, SCGB2A1, SFTPC, PDPK1, TSPO, MAGEB2, PIEZO2, AMOTL2, SULT1C2, H2BC12, MFAP2, SLC4A2,
SPP1, PPP3CA, ARHGAP17, KCTD12, RNF115, TRIB3, DGKA, ARHGEF2, RRAGC, HNRNPL, CA6, ATP11B, TPST2, PLXNA1, ELOB, EFR3A, COPG1, PTGS2, PLAU, ITGAV, IFT25, PLEC, CTSK, GPX4

Decreased expression (247):
CXCL5, ARID4A, LGALS13, XPO7, TFF1, FBXO11, PCSK1, SERPINB4, OLFM4, FCGBP, CHI3L1, PLP1, RAD23B, NPTX2, S100P, GAP43, CXCL1, FABP7, SLPI, LCN2, BEX1, TSPAN8, BAALC, PRKCA, DLK1,
PTCH1, IL13RA2, ASCL1, PLK1, PBK, NLGN4X, GPM6B, PRUNE2, PMP2, PI3, TCEAL2, SLC4A4, COL1A2, OPHN1, KRT13, CXCL6, CHAC1, LGR5, IFRD2, PKIA, CEACAM5, GYPC, NUCKS1, LY6D, PRMT1,
TMOD1, SSBP2, DCHS1, SLC2A5, FERMT1, MUC16, MPPED2, CD200, FKBP10, PITX1, S100A8, TMEM38B, LAPTM5, TMEM100, PROM1, PBX1, MMP7, GRIA2, TCIM, PPBP, ABCG2, AMD1, CXCL8, SCD5, SGCG,
SET, CMTM6, MMP12, CTNNA2, CXCL3, UBE2S, SCN3A, PSAT1, CHI3L2, SRPX2, SCAMP1, COPS7A, NAP1L3, LEPR, POU4F1, CFI, CSGALNACT1, MMP3, ITGB3, LTA4H, NLGN1, CYBA, B4GALT6, PRKD1, PDZK1,
STOM, DNTT, PITX3, DLGAP5, DIRAS3, TRMT5, PTPRZ1, EPAS1, DDX11, ID4, GANAB, PDE4B, DUOX2, MSLN, GFAP, BRINP3, GDI2, TYRP1, PCDH9, HDAC1, ITM2A, S100A12, OLFM1, MOXD1, RARRES1,
SKA1, ARHGAP6, LMNB1, TIMP4, TNC, TAF9B, PTGER2, TOMM20, ANP32B, MPHOSPH9, PTP4A2, ERP29, TFDP1, CDC14B, TXLNA, SOX17, PDZK1IP1, CDH2, SUB1, SCG5, SCNN1A, FZD10, GRAMD1C, CHRDL1, KLK6,
HAMP, C9orf40, TRAPPC3, DPY19L2P2, TMEFF1, ATP10B, FOXG1, NCAM1, GPM6A, DZIP1, AOPEP, NAP1L2, NEK2, PLA2G2A, NR1D2, SERPINB3, PDPN, FXYD5, IARS1, FJX1, ATP1A1, SORD, BMP6, PDE4D, ACSL6,
GSTA4, ADAMTS3, NEBL, NKX2-2, NTS, MUC4, BIRC5, MAL, CSPG5, SRSF7, MLF1, SKIC8, BCL11B, PLCB1, LAPTM4B, TCN1, TSFM, CAND1, TMEM47, CNR1, ADCY3, KCNN2, SOX11, IMPA1, HNRNPA2B1,
BMP7, STMN2, MNDA, ZNF204P, TMPRSS11E, ALDH1A2, HAS2, SRSF1, FHL1, EPHB2, CA3, PACSIN3, PAN2, PNMA2, SRSF6, MMP10, SFPQ, MMRN1, MED1, SALL1, NUDT11, PTBP1, FAR2, MEN1, SRSF3,
AOC1, NRIP3, ERC2, CLEC11A, SLC35A5, SPTLC1, MYOT, STMN1, MAB21L2, RFK, DHFR, SPOCK2, C1R, ANXA6, TCTN2, TPM4, SPON1, RBBP4, MMP1, RPS6KA1, CALCA, APOA2

Gene set: GRHL1
grainyhead-like 1 (Drosophila). This gene encodes a member of the grainyhead family of transcription factors. The encoded protein can exist as a homodimer or can form heterodimers with sister-of-mammalian grainyhead or brother-of-mammalian grainyhead. This protein functions as a transcription factor during development. [provided by RefSeq, Jun 2009] (NCBI Entrez Gene Database, 29841)
Link: https://ncbi.nlm.nih.gov/gene/29841
